Gene list: Hoxc13 OE mouse GSE2374 sample 201
Species: Mus musculus
Database: Enrichr library Gene Perturbations from GEO
Study: GSE2374
Set type: genes differentially expressed after knockdown, knockout, mutation or overexpression of the named gene
Resource: http://www.ncbi.nlm.nih.gov/geo/

Up-regulated or higher (216):
Spats2, Nrep, Gnas, Rps6, Septin7, Ndufs1, Cxcl14, U2af2, Tmem234, Col5a2, Tpt1, Sec31a, Psapl1, Nedd4, Nek7, Atp1b3, Casp14, Cpne3, Krtap6-3, Dlk1, Anxa11, Tuba1a, Fto, Rpl13, Anxa2,
Myl12b, Cma1, Ndufb5, Eng, Psat1, Anapc5, Arxes2, Dcaf12, Col6a2, Ewsr1, Rplp1, Rac1, Erdr1x, Ptpn9, Gnai3, Copb2, Dmpk, Svil, Rnf4, Hsp90b1, Srsf5, Ppl, Rbm17, Rps5, Pgm2,
Sf3a2, Pgk1, Nav2, Cbfb, Apcdd1, Casq1, Isoc1, Nnt, Basp1, Col4a2, Idi1, Epn1, Pdcd4, Srsf11, Surf4, Col3a1, Sumo3, Rnf141, Mest, Cox6a1, Aco2, Gas1, Morf4l2, Hdlbp, Mylk,
Postn, Glrx3, App, Igf2, Snx3, Ndufa9, Dnajc8, Angptl2, Uqcrc2, Hal, Ces2g, Vcan, Dnaja1, Clk1, Dync1h1, Lta4h, Rps28, Lgals1, Anp32b, Krtdap, Col6a3, Pdha1, Ly6e, Capns1, Gnai2,
Hsp90aa1, Chd4, Rpl28, Polr2a, Ly6a, Eif3c, Srsf2, Tmod3, Ap3b1, Dynll1, Retn, Ppia, S100a6, Sprr1a, Copa, Cdo1, Ncor1, 2210419D22Rik, Rnf10, Hnrnpm, Myl1, Col6a1, Ccnb2, Rpl34, Akirin2,
Snai2, Snrpb, Ggct, Sypl1, Rack1, Hmgn1, Rbms1, Ubb, Mt1, Plp2, Elavl1, Tab2, Eno3, Gjb2, Sprr2a1, Selenot, Mt2, Mef2d, Krt1, Zfp706, Retreg1, Pabpc1, Eef1a1, Rpl41, Rps23,
Pum2, Col5a1, Flg, Gsk3a, Macf1, Gm6570, Mapk6, Stmn1, Ahnak, Nckap1, Tmem43, Sprr2b, Srrt, Ran, Eno1b, Bmi1, Ndufa5, Eif2s3x, Loricrin, Rpl23a, Ywhaz, Snx9, Lpl, Sprr2e, Uba1,
Top1, Col1a2, Galnt1, Cdh5, Gorasp2, Krt71, Cdkn1c, Actr3, Rpl6, Col15a1, Adipoq, Dnm1, Tmem119, Hif1a, Srsf6, Rnpepl1, Eln, Lamc2, Ugdh, Pkp4, Twist2, Lrrc59, Tubb5, Calm1, Csde1,
Vkorc1, Myadm, Cd24a, Atp5pf, Penk, Prkar1a, Gltp, Pcna, Col1a1, Igsf10, Anxa6, Lum, Oga, Ybx1, Col4a1, Txn1

Down-regulated or lower (384):
Ppp4c Sprr2h Sppl3 Padi1 Cdc42 Cast Atp6v1g1 Snrpd3 Actn4 Mt4 Ndufv1 Sack1h Krtap6-2 Krt32 Stub1 Rpl27a-ps4 Bsg Gps1 Gstk1 Tuba1b Krtap6-3 Nudt3 Rab10 Dsp Gnb2
Phb2 Clic1 Ormdl3 Ndrg1 Shroom3 Laptm4a Cdc37 Hdgf Tom1 Mgst3 Gata3 Hmox1 Swi5 Gm11353 Plin2 Atp6v0d1 Atp1a1 Cnn3 Anxa1 Eif3d Krtap9-1 Elob Scarb1 Ap1s1 Ctse
Eif3k Dlx3 Smdt1 Cldn4 Gjb3 Ilrun Psmd3 Gsn Smad6 Snrpc Rpsa-ps10 Calm4 Cfd Rsl24d1 Wdr1 Ly6g6c Bzw2 Marcksl1 Ptma Krt27 Gtf2i Rpl10 Chtf8 Sec61b Ier2
Ly6g6d Rps3 Rps10 Slc44a1 Fscn1 H2-K2 Ctps1 Pkp3 Minpp1 Sun2 Eif6 Htra1 Snd1 Maf1 Emg1 Mcl1 Arglu1 Uqcrq Il11ra3 Nucleolin Smpd1 Rps15a Rarg Csnk1g2 Arf5
Plbd1 Atp5f1e Hp Smagp Ccna2 Krt31 Ubxn1 Krt33b Rpl21 Rpl8 Cebpb Rhog Rxrb Rps7 Sgpl1 Rabac1 Xbp1 Cog6 Pmel Tmem229b Id2 Krtap5-1 Map3k6 Rab5c Rnaset2a
Ctsd Krt72 Qars1 Ppif Mfge8 Rpl7a B2m Skp1 Gm10845 Rnf149 Mapkapk2 Ptprf Bbln Rpl36 Psmb5 Ndufb8 Tubb6 Mtch1 Scp2 Rpl7 Alyref Tagln2 Srsf9 Map1lc3a Eif2b2
Psmd8 Map2k3 Rab24 Cavin1 Brk1 Crym Ifitm3 Krt6a Lsm7 Hbb-b1 H2-T13 Tomm7 Gm7367 Sh3gl1 Mprip Cops5 Mta2 H2-Q7 Pnpla2 Calm3 Uqcrc1 Rela Lsm4 Procr Arhgap1
Serpinh1 Acp3 Rps19 Atox1 Lmna Syngr2 Dohh Cd63 Asprv1 Fkbp8 Ube2m Cstb Eif2b1 Crisp1 Morf4l1 Itpkb Cst3 Slc3a2 Plk2 Sptan1 Ftl1-ps2 Psmd13 Ldaf1 Cd99 Rpl27a
Tacstd2 Ssna1 BC094435 Coro1c Btg1 Atxn7l3b Ndufa11 Numa1 Cidea Rbm3 Gm11847 Mlf2 H2az2 Ei24 Plcd1 Psmb6 Krt25 Dlst Spint1 Zfand5 Tbrg1 U2af1 H2-D1 Bmp7 Krtap5-4
Pdap1 Ehmt2 Krtap12-1 Jpt1 Vamp8 G6pd2 Rpl10a Rhob Mrpl4 Pfdn6 Capzb H2az1 Hbb-b2 Fkbp1a Ppdpf Rps27a Hadh Krtap3-3 Cct7 Tpi1 Zfand6 Krt35 Tspo Ube2s Rps18-ps6
Ppp2r1a Ppp2r5a Hras Uqcr11 Timm13 Dscaml1 Atp6v0b Cdk4 Krtap6-1 S100a3 Ptpa Aldoa Tmem165 Apoc1 Klf5 Aplp2 Vars1 Sfn Get3 Crct1 Hspb8 Tubb2a C1qtnf12 Coa3 Ppp1r14b
H3f3a Msx1 Arhgdia Krt86 Arf1 Rnasek Id1 Pdia4 Psmb3 Dctn3 Msx2 Atxn7l3 Usp5 Cdkn1a Dctn1 Eif2b4 Aimp1 Polr2f Clu Pabpn1 Grcc10 Akt1s1 Ssr2 Krt34 Hdac5
Gjb4 Lgals7 Myh14 Rpl22l1 Hba-a1 Lsr Tpm1 Alad Emd Csrp1 Aamp Snrpd2 Krtap19-5 Atp5mj Dct Krtap8-1 Ctnnb1 Id3 Rps27rt Prmt1 Prdx5 Gabarap Cops6 Ier3 Krt77
Arpc4 Atp5c1-ps Vasp Tcn2 Lgals3 Ptms Dsc1 Rcan1 Arpc3 Grina Ddr1 Rpl5 Hint1 Fkbp2 Srp68 Elovl5 Krt17 Rpl18 Krt85 Cdsn Pgap2 Mfap2 Manf 5031439G07Rik Stard10 Ctsa
Phlda3 Taldo1 Prnp Hk1 Padi3 Pld3 Trir Sgta Krtap14 Zfp703 Dsc2 Eef2 Aup1 Oaz1-ps Rps2 Polr2m Apoe G6pdx Vps25 Mrps34 Ppp1cb Map1lc3b Gapdh Hspa5 Ece1
Tkt Commd4 Rpl37 Bri3 Pgls Tmem259 Ergic3 5430421N21RIK
